Organism: Homo sapiens
Source: Enrichr library RummaGEO DrugPerturbations 2025
Set type: genes differentially expressed after treatment with a drug or compound
Resource: https://rummageo.com/

Up-regulated or higher (369):
ABHD3, ABLIM1, ABTB2, ACTG1, ADNP2, ADPRH, ADRB2, AGR2, AIF1L, ALAS1, ALOX15, ANKRD1, ANKRD34B, ANOS1, APLP2, APOE, AQP3, ARL13B, ARL4A, ARL4C, ART5, ASNS, ASRGL1, ATF3, ATG101,
ATP1A3, ATP1B1, BARX1, BCHE, BCL2A1, BIRC3, BMERB1, BMP6, BUD31, C12orf56, C19orf33, C1orf115, C3orf52, CA8, CADM4, CALCA, CCDC112, CCDC74A, CCN2, CCNYL1, CD83, CDCP1, CDIN1, CDKN2C, CDPF1,
CHAC1, CHKA, CHRNA5, CHST11, CHST2, CKMT1B, CLASP1, CLDN4, CLVS2, COTL1, CPEB4, CPM, CPVL, CRABP1, CRABP2, CRYM, CSGALNACT2, CSRNP1, CSRP1, CTSV, CXADR, CXCL1, CXCL8, CYB5R1, CYB5R2,
CYSTM1, DACT3, DDAH1, DDIT3, DDX43, DGKK, DHRS2, DKK1, DLX3, DNAAF3, DNAJA4, DNAJB1, DNAJC1, DNAJC6, DTNB, DUSP12, DUSP5, DUSP6, DYNLL2, EBF3, ECH1, EDN1, EFHD1, EFNA3, EFNB2,
EGFL7, EHD4, EID2, EIF3K, EIF4A3, ELOVL3, ELOVL4, EMB, ENPP1, ENPP5, EOLA2, EPHB1, EPHB3, ERMP1, ERO1B, ERRFI1, ERVK3-1, ESX1, ETV5, EZR, F11R, F2RL1, FAHD2B, FAM131C, FAM171B,
FAM220A, FAM241A, FAM241B, FAM53C, FBL, FBXO27, FOXB1, FOXJ1, FYN, GADD45A, GALP, GCA, GDA, GFPT2, GJB2, GJB6, GLS2, GMNN, GOLT1A, GPC4, GPR137B, GPRC5A, GRIK5, GSTO2, H1-0,
H3-7, HAND1, HAP1, HAPLN3, HBEGF, HERC5, HERPUD1, HINT3, HLA-E, HMGA1, HMOX1, HOMER2, HPCAL4, HSPA12A, HSPA2, HSPA4L, HSPA5, HSPH1, IER2, IER3, IL18, INA, INPP5A, IRAK2, IRS2,
ISL1, ITM2A, JAM3, JPT1, JUN, KBTBD8, KCNK15, KCTD5, KHDRBS3, KIF20B, KLF10, KLF14, KLF4, KLHL14, KLHL15, KRT18, KRT20, KRT8, LGMN, LILRA3, LMCD1, LPCAT2, LRCH2, LRRC1, LRRC20,
LRRC75A, LRRC8B, MAD2L2, MAN1A1, MAP2K1, MAPRE3, MED29, MFGE8, MFSD2A, MICA, MICB, MMP1, MOSPD1, MPV17L, MRPS34, MSL3B, MT1E, MUC3B, MYEF2, MYEOV, NAA10, NALF2, NCAPG, NCEH1, NEDD4L,
NGEF, NHERF1, NME5, NPPC, NR5A1, NRGN, NRIP3, NUP62CL, OASL, OCLN, OSBPL6, P2RY1, PABPC4, PAF1, PAIP2B, PARD3, PARD6G, PCDHA12, PDE3B, PDLIM1, PDRG1, PELI1, PGM2L1, PHOSPHO1, PIGH,
PIM2, PITHD1, PLS1, PLTP, PMAIP1, POLR1E, PPFIBP2, PPP1R16B, PPP1R1B, PPP3CA, PRG2, PRKCH, PRKCZ, PROS1, PRR13, PRSS16, PRXL2A, PSMC4, PWWP3B, RASL12, RBM11, RCOR1, REM1, RFPL4A, RGS10,
RHCG, RHOB, RHPN2, RMC1, RND3, RNF128, RNF180, RNF182, RNF19B, RPP25, RPS16, RRAGD, SDC4, SDR16C5, SELENOV, SEPTIN6, SERPINE1, SESN1, SESN2, SESN3, SFRP5, SFTPA2, SH3BGRL2, SIRT2, SLC12A2,
SLC1A4, SLC25A21, SLC25A4, SLC27A2, SLC30A1, SLC38A1, SLC41A2, SLC60A2, SLC6A8, SLC7A10, SLC7A3, SLCO4A1, SMAP1, SMIM29, SMPD2, SNRPN, SORBS1, SOWAHB, SOWAHC, SPAG9, STK17A, STRBP, SUSD4, SYP, SYT1,
SYT9, TBX18, TCF24, TDRD5, TENT4B, TENT5B, TENT5C, TES, TIMM50, TM7SF2, TMEM170B, TMEM25, TMEM41B, TMEM86A, TNFSF9, TOR1B, TPD52, TRIM15, TRIM36, TRNP1, TRPV2, TSPAN13, TSPAN15, TSPAN33, TSPYL2,
TTLL7, TUBB2B, TUFT1, UAP1, UBASH3B, UBC, UCP2, ULBP2, ULBP3, WASF1, WLS, XKR8, YBX2, ZBTB10, ZDHHC9, ZFAND2A, ZFP36, ZNF214, ZNF780A

Down-regulated or lower (1275):
CMTM3, ANK3, THBS1, TPM4, UQCR10, POLR3D, PRICKLE2, FAM13A, JADE2, RBCK1, SMURF2, OLFM1, PPP5C, BTN3A1, CDK15, DIS3L2, ADAMTS5, ARLN, ZNF618, YBX3, TKT, P3H3, ACLY, DCAKD, STAT6,
PPIF, DDX60, ERAP1, VIT, MECOM, LRSAM1, SEPTIN8, AKT1S1, LONRF1, TMEM208, TMPRSS4, TOMM40L, ZNF746, SLC35H1, ZNF362, APBA2, EPHX1, MOV10, RCBTB2, MAP3K20, MSRA, SPATC1L, SSRP1, CZIB, HLA-DRA,
PKNOX1, ZNF358, CAB39L, IKZF4, COPS7A, DSN1, CKAP4, EEF2K, MED16, TUBA1C, STARD3, RHOBTB1, SEC24D, METAP1D, SRD5A1, SMARCD2, DELE1, RHOBTB3, CTSB, NSUN4, ZBTB2, PCOLCE, RIN2, HNRNPA3, ZFX,
HLA-DPA1, TIA1, SP100, SAMD9L, BIVM, TBXAS1, DCBLD2, PANX2, CRMP1, SEC13, LY6E, SMOX, CENPB, CLIP3, PUM3, SCARA3, AKR1B15, BECN1, LARGE1, DCP1B, QARS1, HERC6, BDKRB2, NCS1, IGFBP3,
KCTD15, BMP1, ZFP3, PBDC1, FANCD2, DNPEP, KEAP1, IL7, DDRGK1, MMP14, NRP1, AREG, BRD7, PAX3, ITGA4, TALDO1, CLASP1, WDR4, UBE2C, SERTAD4, SP3, GYPC, CD163L1, TLK1, BACE2,
ALDH3A2, MVP, CYB561, DEAF1, IGFBP4, TAX1BP3, KIF22, PALLD, RNASE3, SPARC, HNRNPDL, PTPRA, FAM111A, ADGRG2, ALX4, RNF150, FZD2, PTPRJ, ZNF76, MAGEF1, ARMC6, RNF152, CA12, RFLNB, TK2,
PLPP4, SUCLG2, PDGFRB, UBAP2L, FOXM1, DCTN6, STX10, SLC2A10, DSE, SALL1, FOXF1, INKA2, FAM114A1, PBK, TFPI, TOMM6, AURKAIP1, NOB1, ADI1, TFDP1, LYPD6B, SAMD9, SNTB1, MLLT11, PTOV1,
UTY, SHCBP1, NYAP2, SELENBP1, HLA-DRB3, ZNF280D, PRNP, WARS2, TCAF1, WDR46, EYA1, FGF13, EARS2, HMGCS1, TSEN2, AGPAT3, FASTK, COL1A2, MXD4, SNAI2, IPO5, PLEKHA5, LRRC41, PSMD7, SNTB2,
CDCA3, ERMAP, KRIT1, ZNF470, LOXL1, CYP4F11, PRP4K, ANGPTL2, CXCL12, TARBP2, VAMP2, TGFB1I1, TRIB2, CHMP1A, MACROH2A1, SLC25A13, LAMA4, MRPL57, RAB34, OLFML2B, DNAJC7, COQ9, SLFN5, BORA, TGFBI,
UBE2G2, SHPK, APOBEC3F, BCAT2, CYP4V2, SEMA6D, RARB, ILF3, TRUB2, L3MBTL2, HMGB2, SLC16A7, PANK4, SMARCE1, ACTMAP, PCBP1, PAAF1, MRPS18B, TRIP6, PARP10, BDNF, CDH13, TFAP4, DDHD2, CYB561A3,
HNRNPA0, CTSS, CLSTN2, GATAD1, RFTN1, EVA1A, IGFBP6, STK36, MATN2, NUDT3, RPL19, DDX41, EMP3, TMCO4, RCN1, SLC5A3, DAB2, TMEM258, PCNA, GPR183, PKM, ALYREF, KIF4A, SLC47A2, PDE4B,
CAMK2N1, GSR, COMT, TRADD, OSMR, STMN3, CEP41, SEMA3B, SCFD2, GSDMD, ATP10A, PDS5B, PIGW, NEDD4, DDX46, PMM2, EIF5AL1, MRPL24, PPP2R1A, LASP1, FRY, CTDNEP1, C8orf33, CNOT6, FOXA1,
ADRA1D, ADGRA3, HNRNPR, SNCAIP, SGCE, UBE2E3, COPZ2, B4GALT2, NRN1, RAB1B, PIP4K2B, SMIM19, ZBED11, KLHDC3, HS6ST3, MDK, CCNA2, DUS2, CTDSP1, RFXANK, B3GNT9, HGSNAT, GALNT9, DOK4, NPPC,
LDLRAD4, TRHDE, TMEM192, PPM1M, DHFR, RBBP4, FUZ, FBLIM1, GLB1L, DNAH5, CPNE1, ENG, OVCA2, ARHGAP28, POGLUT3, CLEC1B, MEX3A, ANGPT1, SLC1A3, OR6C74, ANXA8L1, BAMBI, NCOA5, AKR1C1, LIMCH1,
PXMP2, PAPSS2, TADA3, ERLIN2, CLMP, SRC, DMAC2, ZNF248, C2CD2, CTDSPL, PHGDH, ALDH3B1, STRA6, ANTXR1, IFI44, HNRNPM, KDELR1, ITPKB, GNG2, TMEM52B, URGCP, SESTD1, GABRA2, ABCB10, RGL2,
GFRA1, RPN2, PTPRK, TRIM21, HUNK, MTG2, MAGED1, PHF5A, LPXN, SLC1A1, CARD8, ATP9A, MAZ, HNRNPUL1, PSRC1, GPNMB, DTX3L, MAB21L1, TLCD3A, NDRG1, TOM1, MCM3AP, TRIM14, RNF170, CADM1,
RNASEL, R3HCC1, MUSK, COMMD4, SETMAR, FN1, MPPED2, KCNE4, HDGF, VPS25, SCRN2, HLA-DRB5, TIMELESS, HNMT, BLVRB, SPIN2B, APOBEC3G, NNMT, TRIM38, ADAMTS9, ZEB2, CP, C1RL, GPANK1, WDFY2,
MARVELD1, KCTD12, IFT81, SLC33A2, UBE2L6, SRI, GEMIN4, FEN1, FLII, GLT8D2, RANBP1, MTUS1, FMC1-LUC7L2, CTCF, MTRF1, HFE, CAPN1, PBX1, SMAD1, TMEM138, SORBS3, SPART, HECW1, LHX8, ARF1,
SLC20A1, PFN1, DPM3, GSDME, PRMT1, BRD3OS, ST3GAL1, MEPCE, AASS, BCAT1, RASL11A, PMF1-BGLAP, MUTYH, ZDHHC7, CIRSR, TAF6L, RCC1L, AP5S1, TMEM143, PYCARD, LEF1, ZFY, LYPD1, IFITM2, SLC35D1,
OTUB1, LIX1L, TAB1, TIMP2, DIPK1A, CAV1, TMEM250, JRK, CPSF7, SLC25A6, TRAPPC1, PPP1R14B, PRTFDC1, CIRBP, APOBEC3C, CLPP, WDR55, BARD1, SULT1A1, TUSC1, PSKH1, MSN, FDPS, URM1, TOP3B,
FOXL2NB, PRR3, ARFGAP2, TXN2, ITPA, QTGAL, SUMO2, F3, ATXN10, ALDH3A1, PLPP5, TMEM100, ATOH8, SMIM10L1, ATF7IP, EPM2AIP1, EHD2, UBA7, ZC3H7A, PFKL, CILK1, NUPR1, TLR4, PTPRG, CHPF2,
OXLD1, SPAG16, CARD6, SRSF7, COL8A1, CES2, SEMA3A, LTBR, GBP4, PHB2, ZBTB4, COPG2, EPHA5, ARMC9, SLC16A2, ACSL5, TUSC3, EGF, MSI2, HLA-B, GPX8, CLCC1, ADAMTS12, WNT5B, COL6A1,
AIMP1, ZMYND8, ZNF300, CAPN2, MTAP, SFXN1, RDH10, SYNGAP1, NCAPD2, RBMS3, DNAJC22, TNNC1, ROM1, SLIT2, ANKRD10, SYNDIG1, FBN1, AEBP2, SIRT5, GJA1, TOR3A, CMBL, IGFBP5, CDKN2B, TOE1,
ITPRIPL2, HERC3, ZNF738, RTL6, CCDC80, APOL6, CD1D, APOL3, TENT5A, SOX11, SH3TC2, NPAS3, SLC44A2, NUBP2, SRSF5, RARG, WDR18, CFDP1, ASPH, SEPHS1, MTA2, TIGD1, NCAPH2, MLC1, RAB5C,
DPH1, SLC6A6, NIPSNAP3A, RTL8B, BTN3A2, TCEA2, NCSTN, RAB27A, ZMYND11, ST20-MTHFS, DYRK1A, GBP1, LRATD1, MDFIC, FOXF2, GGT5, MCM7, SEMA3C, STAT5B, ERAP2, P3H1, ZNF512, ITGB8, TXNDC5, SEPTIN5,
EPHA4, LZTS2, NONO, S1PR3, CNRIP1, KAT5, PITX2, TWIST1, TAPBP, PEX14, PPP4R1, ATXN7L3, LOX, PLAAT4, SLC43A3, NEIL3, GAPDH, KCNN4, PRKAR1A, BTBD2, BCL3, PARP3, GPSM3, PHETA2, RRP7A,
ZBTB38, SRGN, DHX35, NPRL2, NUTF2, STON1, ACO2, IRF2, TACC1, IFNGR2, PRKD2, EFEMP2, SLC15A3, SLCO2B1, DDO, CDK4, RCCD1, SRSF2, TEF, NADK, DCAF7, TNFRSF1A, PRMT7, ZNF880, SERPINH1,
TUBA1B, HIBADH, BEX3, APOLD1, SLC12A8, PHF23, PEX39, SLC35A4, GINS1, MYLK4, HLA-C, CROT, PRC1, AIFM2, RCC2, MRPS26, GABRA3, BIN3, CD2BP2, RBX1, NRM, NINJ1, CSF1, NEK6, MCPH1,
LRRN2, HPS4, GBE1, NUP50, NAXD, MAK16, GPR39, GATB, TYMS, RBL2, DHX15, DDR2, USP5, CEBPD, FKBP9, SCG5, CTSO, ARSD, C1S, AURKA, HDHD5, SF3B3, KIF2C, PCIF1, ADNP,
DCAF8, THRB, RXRB, IRX1, LAMB4, COG7, ZNF655, CYBRD1, FLOT1, BST2, C1R, ACKR3, ATL1, NFIX, ZNF549, KCNMA1, ZNF395, WNT5A, DHX30, AK5, COL3A1, BAX, CASP4, DPYD, GLIPR1,
CASP1, PARP4, RNASEH1, CCDC12, FLT3LG, COG4, RAB8A, ELL2, SCO1, DDX39B, SLC39A7, PTGFRN, UBE2L3, KIF20A, PEF1, TIMCC, TMED1, TMEM164, EMP2, MLKL, ITGBL1, GPR161, CALM3, C8orf58, PDGFD,
UXT, CDCA7, MEAK7, COASY, SH2D4A, VPS52, PARVB, EHBP1, PLK4, PRDX2, FADS2, ELAC2, SLC2A3, KLF9, PTN, LSM7, PSMC5, SPAG7, MRM1, PRPF39, HSD17B2, RBPMS, MYD88, NFE2L2, ANXA1,
HHIPL2, USP9Y, CLIC1, CUTA, HOOK2, GPD2, PSMB10, NASP, CPZ, SNRPD3, POLDIP3, ARHGEF1, APOBEC3D, SNX21, KIRREL1, USP21, DAAM2, SEMA5A, LAMTOR1, DIO2, ACACA, PCDHB16, ZBTB1, THY1, HNRNPA2B1,
HNRNPD, RAB7B, DIS3L, EXOSC8, TCERG1, UTS2B, YPEL3, NOL3, TRMU, DMAC1, APH1A, STAP2, PTMA, IRX2, ITFG2, AKR1B1, GBP2, KDM5D, RTL8A, HOMER3, FAM120C, FRMD4B, PAMR1, DHRSX, U2AF1,
BCLAF1, PANK2, ALPK1, CLEC3B, RBM23, NFKB1, PTPRM, CNPY4, ALKBH4, BID, ZBED1, LANCL2, DARS2, ETFB, COLEC12, SHMT2, SLC35B2, FZD7, DEMA1, NR1H3, LARS1, TSKU, ITFG1, LMNB1, MMUT,
NUP85, RUNX2, TMT1A, PARVA, TNS3, CYTH2, PCDHGC3, C1QTNF6, PRMT2, HR, FAM20C, TXNIP, NMT1, CCAR2, SNRPB, TRIM65, SYDE1, ZMYM3, RAB43, NPTX1, LPAR1, DCTD, HRNR, FBLN7, ITGA8,
FZD1, BDH2, PLK1, MRPL30, ABCC4, CUL4A, FKBP7, ZFP36L1, TSPAN7, PPIB, ST8SIA1, SPIDR, TXNDC15, SLC39A1, HLA-A, SOAT2, MYLK, MAPK12, EDIL3, LMAN2, RBMS1, CDC42EP3, INSIG1, VPS36, WDR6,
UBTF, GATD3, CHRAC1, TIMP3, HOXD10, LARS2, USP46, HNRNPH1, USP13, MCM3, CDH6, GABRB3, TMEM11, GTF2IRD2B, ZKSCAN7, NREP, OLR1, C8orf48, UQCC1, UCHL1, ARHGAP31, MRPL54, F2RL2, LOXL3, KLHL22,
ZCCHC3, AXL, N4BP2L2, ABCF2, FLOT2, ATP8B2, CDK5RAP3, CERS2, SLC16A9, ERCC5, MGST1, TREX1, PPIL2, TSPO, TOMM34, ARGLU1, ESCO2, SLC25A24, HMGB1, PLAT, SZRD1, PTPN9, PCED1A, SLC38A7, CHRM2,
EIF4ENIF1, APOBEC3B, COA3, RMI2, ARSL, TUG1, NSMAF, ELOVL6, CPT1C, NDUFS2, FTL, HYAL3, ALDH2, ZNF502, PIGU, HNRNPK, PLEKHA4, TBC1D22A, CST3, MSL1, IL10RB, PLEKHO1, PCDHB15, KAT2A, IKBKE,
ADAM9, LDB2, SRSF4, RABAC1, MTX1, PDZRN3, KANK1, ADAMTS1, BBS2, TBX3, PTGR1, CDKN1B, TP53, KXD1, ALDH16A1, SLC9D1, FKBP11, AP1S1, G6PC3, FLRT2, AKAP8, DRAM1, VAMP5, IVD, F2R,
FAM20B, PDE5A, NAGLU, PRSS23, SLC2A1, MCM5, MBNL3, MBNL1, IQGAP2, MRGBP, NAA16, PDLIM2, CRTAP, CARS2, LAPTM5, ANKIB1, NR3C1, NNT, PLK2, ACADVL, CBX5, UROD, MASP1, HDGFL3, MED11,
TMEM107, SLC35E2B, OBSL1, GUCD1, KIT, USP22, NQO1, CCDC102B, PARP9, KLHL42, CNN3, VGLL4, DPYSL3, PSME3IP1, ZNF689, MIEF2, HYAL2, PATZ1, PDE1C, FSTL1, MED24, TMEM109, TLE4, CCDC102A, MPDU1,
U2AF2, SENP3, CIAO3, TMUB2, PHF19, TUBB, CXXC5, BTN3A3, PBX2, CTSF, PRMT6, PCDHB14, NR2F1, SMAD3, NUCKS1, BRIX1, TCF7L2, FDFT1, AKR1B10, SIRPA, ECPAS, SRR, GPX1, FOXL2, ABCB6,
KRT81, CNOT9, LITAF, NDST1, POMGNT1, IL2RB, PNKD, SLC7A11, HLCS, SHISA5, COL12A1, SLC3A2, KIAA0930, RNF220, CHMP7, B4GALT5, HSD3B7, SECTM1, UGDH, STEAP1, MAT2A, RAB42, RBM5, MAGI1, EIF2B5,
ACVRL1, CASD1, SERBP1, DEK, P2RX6, SOX5, PES1, ARHGEF25, GTF2I, DDX39A, RAD23A, NELFCD, NCOA2, PM20D1, DPYSL2, SORD, AKAP6, FBN2, FTO, PUF60, RXRA, RBM39, DHRS4, MMP12, RNF145,
ECM1, CERK, EWSR1, THOC6, EMG1, ATP10D, BCAR3, DDX17, ZNF521, TAPBPL, PYGO1, CHST14, PCDHB13, MGME1, PAN3, OAS2, PSMC3, HCFC1R1, TXNRD2, TTF2, SV2A, TNFRSF11B, SLC25A37, RANGRF, CDK6,
SMARCB1, TACO1, ANXA6, ARHGAP9, GTSE1, RAC2, MMP2, RBFOX2, AKR1C3, HJURP, LIMD2, ORAI3, DTD1, C1orf216, RBBP7, MTMR4, LGALS3BP, HLA-DMA, PREX2, GRWD1, CDH11, TGFB2, IFI35, PSMB9, SPTLC3,
NCBP2AS2, CPEB2, STEAP2, TWIST2, TRIM22, HMBS, NRSN2, IGFBP7, CD99, UBXN6, TPM1, KYNU, TEAD2, PGLS, DAXX, PIR, IFRD2, PHF2, HRCT1, ADAM12, SCAND1, KIF26B, HLA-DRB1, ZIK1, ARID5B,
CCN3, XPO7, CALD1, MRPS7, PSMB8, CCN4, DUSP3, ARNT2, BABAM1, ANKRD44, UBQLN4, SNRNP70, BTBD6, ELP6, TRIM16, AOPEP, TMEM80, DGLUCY, ANP32B, TFAP2A, MID1IP1, VEGFC, TMEM223, SHISAL1, DUSP4,
INTS9, IFITM1, HOXD8, BRD1, BRD8, PLEKHA2, DDX5, PLCD4, MCRS1, GPAT4, ZNF747, GTPBP6, ZIC1, PCDH18, CTDSP2, TMEM132B, CERCAM, TUBGCP3, IFI16, TCF25, FOLR2, SETD7, MXD3, PCBP4, STING1

Set: GSE142210 3 V 0 PANOBINOSTAT HUMAN
Study: GSE142210
